Gene set: Carmustine-16 mg/kg in Corn Oil-Rat-Spleen-1d
Species: Rattus norvegicus
Database: Enrichr library DrugMatrix
Set type: genes differentially expressed in rat or human cells and tissues after a compound
Resource: https://ntp.niehs.nih.gov/drugmatrix/

Up-regulated or higher (303):
Acaa2, Acly, Acp2, Acp5, Acsl4, Adprs, Adss2, Aif1, Akr1a1, Akr1b1, Akt1, Aldh3a2, Ankmy2, Ankrd9, Ap2m1, Apoe, Arf4, Arrb2, Atp5f1a, Atp6ap2, Bcap31, Bri3, Bsg, Btbd1, Bzw1,
Bzw2, C17h6orf62-ps1, C1h19orf12, C1qa, C1qb, C1qbp, C1qc, C2, Calm2, Calm3, Cav1, Cavin2, Cavin3, Ccl6, Cd36, Cd53, Cd63, Cdc50a, Cdh1, Cept1, Cggbp1, Churc1, Cib1, Cisd1, Clu,
Cnot8, Cnp, Cnpy3, Col4a1, Col4a5, Cox6a2, Cp, Cstb, Ctla2a, Ctse, Ctsf, Cuta, Cxcl12, Cyb5r4, Cyct, Dab2ip, Dalrd3, Ddi2, Dnaja2, Dnase1l3, Dnpep, Dpp7, Dus1l, Dync1i2, Ece1,
Egln1, Ei24, Eif5, Eln, Emc3, Enc1, Ermp1, Etnk1, Eva1b, Fads1, Fbh1, Fbln5, Fcgr3a, Fcgrt, Fcna, Fermt3, Fgl2, Flna, Fundc1, G3bp2, Gabarap, Gdi2, Gem, Glb1, Glul,
Gnb1, Gpsm3, Gpx3, Grn, Gstp1, Guk1, Hadh, Hadhb, Hdac1, HIAT1, Hmox1, Hnrnpk, Hprt1, Hrg, Hspa8, Hspe1, Htra1, Id3, Il16, Ip6k1, Irf1, Irf2bpl, Itm2c, Kcnj8, Pnp,
Kmt2c, Lamtor1, Laptm4b, Laptm5, Lck, Lcp1, Ldha, Ldhal1, Ldhb, Lgals3bp, Lig1, LOC100125365, LOC100910973, LOC120101643, LOC366772, LOC690109, Loxl1, Lrg1, Lrp1, Ltap1, Ltbp4, Lypla2, Maf, Marchf6, Med20,
Mfge8, Mfn2, Mgmt, Mgp, Mia, Mif, Minpp1, Mmp2, Mocs1, Mrfap1, Mrps24, Mtarc2, Nap1l4, Ndufb11, Ndufb5, Nedd4, Nfib, Ninj1, Notch2, Npc2, Npm1, Nr1h3, Nrep, Nsun2, Osbpl9,
Pacc1, Paqr6, Park7, Pcbp1, Pccb, Pcolce, Pfdn2, Pgam1, Phb2, Pik3cd, Plbd2, Plcg1, Pofut2, Pon2, Ppa1, Ppfibp1, Ppp1ca, Ppp2cb, Prelid1, Prr13, Psmb10, Psmb7, Psmd11, Psmd2, Psmd3,
Psme1, Psme2, Ptdss1, Pttg1ip, Rab11a, Rab29, Rack1, Ramp2, Ranbp9, Rapsn, Rarres2, Rassf5, Rbp1, Rere, RGD1563521, Rnase4, Rnf10, Rnps1, Rpl10, Rpl10a, Rpl32, Rpl39, Rpl6, Rps11, Rps15,
Rps8, Rpsa, RT1-Da, RT1-DMb, Rtl8a, Rtn1, Sdcbp, Sdf4, Sec11a, Selenof, Selenop, Septin4, Septin9, Serp1, Serpinb9, Sf3b2, Shisa5, Skap2, Slc39a10, Slc40a1, Slco2b1, Slpi, Snrpb, Snw1, Snx3,
Snx5, Sod1, Sp110, Sparc, Spic, St3gal6, Stip1, Stmn1, Sumo3, Tagln2, Taldo1, Tatdn2, Tcf7, Tcp1, Tgm2, Tgoln2, Tln1, Tmcc2, Tmed7, Tmem176a, Tmem223, Tmem43, Tmem50a, Tmpo, Tns1,
Tprg1l, Tpt1, Trappc6a, Tsen34, Tspan3, Tuba1b, Txn1, Txnip, Tyrobp, Uba2, Ube2j2, Ube2z, Ubl3, Uhrf2, Use1, Usp5, Vcam1, Vdac3, Vegfa, Vil1, Vps72, Vsir, Wdr1, Wipf1, Ybx3,
Ywhah, Zfand6, Zfx

Down-regulated or lower (297):
Abhd8, Smim7, Hmbs, Hfe, Pum3, RGD1564906, Bola3, Smim14, Akap4, Ypel4, H2az2, Gpnmb, Sms, Rnasel, Eif5b-ps1, Shmt2, Med1, Bst1, Cxhxorf38, Zcchc7, Eif3g, Fcmr, Il2rg, Gsta2, Ctcf,
Strn4, Psma2, Trir, Ca2, Tmem14c, S100a9, Asxl1, Tfrc, Eif4e2, Foxa3, Tacc3, Khk, Chst10, Ddx6, Mag, Dnttip2, Pnrc2, Eef1g, Utp3, Arhgap4, Ptprj, Cblb, Rps7-ps20, Vps51, Pkib,
P2rx2, Rpl35a, Mki67, Lsm5, Mkrn1, Slk, Urod, Hmgn3, Cycs, Pip4k2a, Myo9b, Sp140, Blk, Thada, Krt15, Pcsk7, Mau2, Glod5, Katnbl1, Alox15, Dusp7, Srsf5, Abcb10, Tnf, Cd37,
Rsad2, Atp5f1d, Arf5, Swi5, Cd48, Tardbp, Sars1, Ewsr1, Pabir1, Cpeb4, Acta2, Ptpn7, Desi2, Emb, Anxa1, Prg2, Jun, Fbl, Glcci1, Srrm1, Zbtb7a, Kcna2, Chd4, Pts, Dusp2,
Copb2, Pycard, Nxt1, Plac8, Ctsh, Ppm1f, Cdr2, Hrk, Hipk1, Slc4a1, Pgap6, Mrps5, Cox7b, Prpf38b, Hmgb1, RGD1561181, Id2, Gda, Faap24, Sult2a2, Smco4, Pilrb2l2, Ptgds, Rai14, Pum1,
Dock8, Qki, Rps6, Dpf1, Gpha2, Myo1g, Rab24, Foxn3, Anapc2, Abtb2, Tpsb2, Pdia3, Tsc22d4, Kel, Ccnt2, Alad, Atp2b1, Dek, Hemgn, Pth2r, Plpp3, Vipr1, Rps20, Clcn1, Bcas2,
Pld2, Rnf7, Atp5mf, Ybx1, Ppp4r3a, Mgat3, Orm1, Cavin1, Rilpl2, Bpgm, Lsp1, Gmfg, Rps19, Cyp1a1, Farsb, Dennd4b, Capn9, Fech, Asic3, Xpo7, Slc7a12, Abtb1, Pmp22, Arhgef18, Pcyt1a,
S100b, Gypc, Pcmtd2, Ran, Dut, Nisch, Arhgdib, Capn15, Dhrs11, Papola, Fnbp4, Mmp14, Dohh, Dapk1, Wbp2, Wbp1l, Gldc, Hectd1, Rpl29, RBMXRT, Nfe2, Lage3, Rab8b, Ssr3, Spop,
Llph-ps1, Pdpk1, Ifrd2, Mpp1, Chd3, Gatad2b, Pip5k1c, Serpini2, Eif3a, Ucp2, Prph, Isca1, Atp5pb, Vamp4, Prdx2, Ddx24, Banf1, Stmp1, Prkd2, Fcnb, Sh2b1, Uqcrh, Tnfsf12, Nap1l1, Akap17a,
Dhrs1, Atp1a3, Tln2, Ptprc, Son, Mapk14, B3gnt7, Memo1, Fmnl1, Alas2, Adgre5, Rpl23, Arid1b, Psmc1, Map2k5, Icam1, Lyz2, Cyp1b1, Popdc2, Psma4, Adra1b, Nedd4l, Papss1, Zeb1, Fth1,
Zmynd8, Creg1, LOC498277, Mycbp2, Leng9, Phf2, Ccna2, Pkd2, Cnn2, Rrp7a, Rb1, Prpsap2, Hmgb2, LOC685548, Nlgn2, Bnip3l, Bach1, Cd74, Hand1, Hmga2, Cfl1, Srrm2, Ncoa3, LOC641523, Gclm,
Helz2, Ghdc, Ibsp, Prpf39, Sfpq, Dot1l, Baat, Arpc1b, Clta, Ckap5, Stx1b, Msl2, Odc1, Usp2, Spon2, Slu7, Ints14, Abi1, Setd1a, Macroh2a1, Top1, Adora3
